Gene set: LJP007 HT29 24H-CGP-60474-3.33
Species: Homo sapiens
Database: Enrichr library LINCS L1000 Chem Pert
Set type: genes differentially expressed after treatment with a drug or compound
Resource: https://clue.io/

Up-regulated or higher (139):
AAMDC, ADH1B, AKAP9, ANGPTL2, ANKRD36B, ASPN, ATF3, ATP5F1E, ATXN1, BACE2, BCHE, CADM1, CCN1, CCN2, CD3D, CD47, CD69, CDC42, CDKN1C, CFI, CHI3L1, CLEC2B, CLU, COL11A1, COL2A1,
COL3A1, COL5A2, CSRP2, CYP1A2, CYP4B1, DARS1, DLC1, DSE, DUSP1, DUSP10, ECM1, EGFL6, EGR1, FMO2, FOS, FOSB, G0S2, GADD45B, GATAD1, GNB5, GNG10, GOLGA8A, GPNMB, GRN, H4C8,
HCAR3, HGF, HLA-DQA1, HLA-DQB1, HOMER2, IDS, IFI30, IFI44, IFI6, IFITM1, IFITM2, IFITM3, IGFBP2, IGFBP5, IGFBP7, IRX5, ISG15, ITM2A, ITPR1, KLHL24, LGALS3, LOC100272216, LOX, LRRC17, LTBP1,
MAOA, MAP4K4, MCUR1, MDFIC, MEG3, METRN, MFAP3L, MMP3, MMP9, MSX1, MT1F, MXRA7, NDUFA1, NDUFB2, NIBAN1, NR4A2, OBSL1, PEG3, PERP, PLS3, POSTN, PPFIBP1, PRAME, PROS1, PSMB9,
PSPH, PTGS1, RBP1, RCAN1, RETREG1, RGS1, RGS16, RORA, RPS21, RPS5, SAT1, SCP2, SDC2, SERPINA3, SERPING1, SF1, SLC25A36, SMYD3, SNHG32, SPARC, SSR4, STC1, TCEAL9, TCF4, TMEM14B,
TMEM45A, TMSB15A, TRA2A, TSPAN7, TTC3, TUBA1A, TYROBP, UQCR11, WSB1, XAF1, ZBTB35, ZDHHC11, ZFPM2, ZSCAN18

Down-regulated or lower (87):
- AKAP1 (A-kinase anchoring protein 1)
- AKR1B10 (aldo-keto reductase family 1 member B10)
- ARFIP2 (ARF interacting protein 2)
- ATP1B1 (ATPase Na+/K+ transporting subunit beta 1)
- CA1 (carbonic anhydrase 1)
- CCNA2 (cyclin A2)
- CCT5 (chaperonin containing TCP1 subunit 5)
- CDC20 (cell division cycle 20)
- CDC42EP3 (CDC42 effector protein 3)
- CDK1 (cyclin dependent kinase 1)
- CEACAM1 (CEA cell adhesion molecule 1)
- CLPTM1 (CLPTM1 regulator of GABA type A receptor forward trafficking)
- CLTC (clathrin heavy chain)
- CRYBG1 (crystallin beta-gamma domain containing 1)
- CSNK1D (casein kinase 1 delta)
- DCK (deoxycytidine kinase)
- DDX10 (DEAD-box helicase 10)
- DDX3X (DEAD-box helicase 3 X-linked)
- DKK1 (dickkopf Wnt signaling pathway inhibitor 1)
- ENC1 (ectodermal-neural cortex 1)
- FBL (fibrillarin rRNA 2'-O-methyltransferase)
- FERMT1 (FERM domain containing kindlin 1)
- GPX2 (glutathione peroxidase 2)
- H2AX (H2A.X variant histone)
- HBD (hemoglobin subunit delta)
- HMGB2 (high mobility group box 2)
- HMGCS1 (3-hydroxy-3-methylglutaryl-CoA synthase 1)
- HMGCS2 (3-hydroxy-3-methylglutaryl-CoA synthase 2)
- HNRNPU (heterogeneous nuclear ribonucleoprotein U)
- HOXA10 (homeobox A10)
- HPGD (15-hydroxyprostaglandin dehydrogenase)
- HSPA8 (heat shock protein family A (Hsp70) member 8)
- IGFBP4 (insulin like growth factor binding protein 4)
- IL32 (interleukin 32)
- JCHAIN (joining chain of multimeric IgA and IgM)
- JMJD6 (jumonji domain containing 6, arginine demethylase and lysine hydroxylase)
- KCNN4 (potassium calcium-activated channel subfamily N member 4)
- KLF5 (KLF transcription factor 5)
- KRT14 (keratin 14)
- KRT17 (keratin 17)
- KRT23 (keratin 23)
- LASP1 (LIM and SH3 protein 1)
- LTF (lactotransferrin)
- MALL (mal, T cell differentiation protein like)
- MARCKS (myristoylated alanine rich protein kinase C substrate)
- MYH11 (myosin heavy chain 11)
- NKX3-1 (NK3 homeobox 1)
- NOP56 (NOP56 ribonucleoprotein)
- NR1H2 (nuclear receptor subfamily 1 group H member 2)
- NR2F2 (nuclear receptor subfamily 2 group F member 2)
- NUP62 (nucleoporin 62)
- OPN3 (opsin 3)
- PCNA (proliferating cell nuclear antigen)
- PIP4K2B (phosphatidylinositol-5-phosphate 4-kinase type 2 beta)
- PLEC (plectin)
- PPP3CA (protein phosphatase 3 catalytic subunit alpha)
- PRKCA (protein kinase C alpha)
- PSMD11 (proteasome 26S subunit, non-ATPase 11)
- PTGDS (prostaglandin D2 synthase)
- PTX3 (pentraxin 3)
- PUF60 (poly(U) binding splicing factor 60)
- RAE1 (ribonucleic acid export 1)
- RASSF2 (Ras association domain family member 2)
- RNPS1 (RNA binding protein with serine rich domain 1)
- S100A2 (S100 calcium binding protein A2)
- SERPINB5 (serpin family B member 5)
- SFN (stratifin)
- SLC35F2 (solute carrier family 35 member F2)
- SOX4 (SRY-box transcription factor 4)
- SOX9 (SRY-box transcription factor 9)
- SPINK1 (serine peptidase inhibitor Kazal type 1)
- SUPV3L1 (Suv3 like RNA helicase)
- SUV39H1 (SUV39H1 histone lysine methyltransferase)
- TGFBR2 (transforming growth factor beta receptor 2)
- TIMM9 (translocase of inner mitochondrial membrane 9)
- TLE1 (TLE family member 1, transcriptional corepressor)
- TM4SF1 (transmembrane 4 L six family member 1)
- TP53 (tumor protein p53)
- TPBG (trophoblast glycoprotein)
- TUBB4B (tubulin beta 4B class IVb)
- UBE2I (ubiquitin conjugating enzyme E2 I)
- VPS28 (VPS28 subunit of ESCRT-I)
- XBP1 (X-box binding protein 1)
- XIST (X inactive specific transcript)
- XPO7 (exportin 7)
- ZBTB18 (zinc finger and BTB domain containing 18)
- ZDHHC6 (zDHHC palmitoyltransferase 6)
